Gene list: AC-11-SE07_10uM
Species: Homo sapiens
Database: Harmonizome dataset NIBR DRUG-seq U2OS MoA Box Gene Expression Profiles
Description: Dose=10uM, Asimadoline, kappa-Opioid Agonists targeting OPRK1 (Novartis, 179340)
Link: https://pubchem.ncbi.nlm.nih.gov/compound/179340
Set type: drug perturbation
Association: gene-drug perturbation associations by differential expression of gene following drug perturbation
Measurement: gene expression by RNA-seq

Increased expression (1):
- SPRR2B (small proline rich protein 2B)

Decreased expression (6):
TPR, ARCN1, PRKAB2, CHEK1, METAP1, RAD17
